Organism: Homo sapiens
Source: Enrichr library LINCS L1000 Chem Pert
Set type: genes differentially expressed after treatment with a drug or compound
Resource: https://clue.io/

Up-regulated or higher (55):
ABHD6 ADAMTS8 ASCL1 ATAD2 ATP6V0A1 ATP8B2 B3GNT3 CCT8L2 CD27 CHERP COL14A1 COX7A2 COX7B DICER1 DOCK6 DPYSL4 DTNB FAM120A FGA FOXM1 GABPB1 GNG5 HLA-F-AS1 HMOX1 HTR3A
IBTK IDH2 IGFBP1 IGFBP2 ITGA4 ITGB2 KBTBD11 KERA NCKAP1 NOS2 NRIP3 NRP1 NRXN2 PDIA6 PIGF PLPP3 PPIA PRKG1 PTPN12 RENBP SFN SMARCD2 TCF12 TCF20 TDRD3
TMEM161A ULK2 USP6NL VCL VIPAS39

Down-regulated or lower (109):
- ARFGEF1 (ARF guanine nucleotide exchange factor 1)
- CAV1 (caveolin 1)
- RXYLT1 (ribitol xylosyltransferase 1)
- GPRASP3 (G protein-coupled receptor associated sorting protein family member 3)
- CYP4A11 (cytochrome P450 family 4 subfamily A member 11)
- TPD52L2 (TPD52 like 2)
- DPT (dermatopontin)
- BZW1 (basic leucine zipper and W2 domains 1)
- DYNLL1 (dynein light chain LC8-type 1)
- INPP1 (inositol polyphosphate-1-phosphatase)
- CALCRL (calcitonin receptor like receptor)
- PMP22 (peripheral myelin protein 22)
- HMBS (hydroxymethylbilane synthase)
- CXCR4 (C-X-C motif chemokine receptor 4)
- BTK (Bruton tyrosine kinase)
- MISP (mitotic spindle positioning)
- KHDC4 (KH domain containing 4, pre-mRNA splicing factor)
- CD47 (CD47 molecule)
- ALDH9A1 (aldehyde dehydrogenase 9 family member A1)
- CCL5 (C-C motif chemokine ligand 5)
- CCDC81 (coiled-coil domain containing 81)
- ERAP1 (endoplasmic reticulum aminopeptidase 1)
- AKAP13 (A-kinase anchoring protein 13)
- ALMS1 (ALMS1 centrosome and basal body associated protein)
- RARB (retinoic acid receptor beta)
- FOXD2 (forkhead box D2)
- NPBWR2 (neuropeptides B and W receptor 2)
- RBM6 (RNA binding motif protein 6)
- CHRNG (cholinergic receptor nicotinic gamma subunit)
- DUSP4 (dual specificity phosphatase 4)
- LAMA3 (laminin subunit alpha 3)
- ACAT2 (acetyl-CoA acetyltransferase 2)
- CENPM (centromere protein M)
- HNRNPH2 (heterogeneous nuclear ribonucleoprotein H2)
- CDC42EP1 (CDC42 effector protein 1)
- CACNB2 (calcium voltage-gated channel auxiliary subunit beta 2)
- CCHCR1 (coiled-coil alpha-helical rod protein 1)
- MAMLD1 (mastermind like domain containing 1)
- TMEM109 (transmembrane protein 109)
- DOCK6 (dedicator of cytokinesis 6)
- GATA4 (GATA binding protein 4)
- ATP5MJ (ATP synthase membrane subunit j)
- AKR7A3 (aldo-keto reductase family 7 member A3)
- ACTB (actin beta)
- AKT2 (AKT serine/threonine kinase 2)
- FBXW10B (F-box and WD repeat domain containing 10B)
- FMO2 (flavin containing dimethylaniline monoxygenase 2)
- SATB1 (SATB homeobox 1)
- ABCG1 (ATP binding cassette subfamily G member 1)
- CYB561 (cytochrome b561)
- BABAM2 (BRISC and BRCA1 A complex member 2)
- ARID4B (AT-rich interaction domain 4B)
- DTX3 (deltex E3 ubiquitin ligase 3)
- RAC2 (Rac family small GTPase 2)
- CDHR1 (cadherin related family member 1)
- ADM (adrenomedullin)
- GATA3 (GATA binding protein 3)
- ADSL (adenylosuccinate lyase)
- NPRL2 (NPR2 like, GATOR1 complex subunit)
- VAT1 (vesicle amine transport 1)
- ACAP1 (ArfGAP with coiled-coil, ankyrin repeat and PH domains 1)
- ELAC2 (elaC ribonuclease Z 2)
- DLGAP1 (DLG associated protein 1)
- HDC (histidine decarboxylase)
- LIN7A (lin-7 cell polarity scaffold A)
- CDK1 (cyclin dependent kinase 1)
- CPNE6 (copine 6)
- DBH (dopamine beta-hydroxylase)
- EIF5A2 (eukaryotic translation initiation factor 5A2)
- ABCC6 (ATP binding cassette subfamily C member 6)
- IGF1R (insulin like growth factor 1 receptor)
- FST (follistatin)
- PLA2G4A (phospholipase A2 group IVA)
- FLOT1 (flotillin 1)
- RPS6KA1 (ribosomal protein S6 kinase A1)
- PSME2 (proteasome activator subunit 2)
- PLEKHJ1 (pleckstrin homology domain containing J1)
- NALF2 (NALCN channel auxiliary factor 2)
- PTP4A2 (protein tyrosine phosphatase 4A2)
- HLF (HLF transcription factor, PAR bZIP family member)
- ABCC8 (ATP binding cassette subfamily C member 8)
- LINC01558 (long intergenic non-protein coding RNA 1558)
- CAPN10 (calpain 10)
- CD24 (CD24 molecule)
- FRZB (frizzled related protein)
- GYPA (glycophorin A (MNS blood group))
- AAK1 (AP2 associated kinase 1)
- HLTF (helicase like transcription factor)
- PAK6 (p21 (RAC1) activated kinase 6)
- ERLIN1 (ER lipid raft associated 1)
- CRISP1 (cysteine rich secretory protein 1)
- EPS8 (EGFR pathway substrate 8, signaling adaptor)
- RAB3GAP1 (RAB3 GTPase activating protein catalytic subunit 1)
- ARL3 (ARF like GTPase 3)
- GYG2 (glycogenin 2)
- PIN1 (peptidylprolyl cis/trans isomerase, NIMA-interacting 1)
- TOP2A (DNA topoisomerase II alpha)
- RAE1 (ribonucleic acid export 1)
- CYB5B (cytochrome b5 type B)
- RBM15B (RNA binding motif protein 15B)
- CDC40 (cell division cycle 40)
- HADHB (hydroxyacyl-CoA dehydrogenase trifunctional multienzyme complex subunit beta)
- CXCR3 (C-X-C motif chemokine receptor 3)
- TXNL4B (thioredoxin like 4B)
- DBP (D-box binding PAR bZIP transcription factor)
- ADAM28 (ADAM metallopeptidase domain 28)
- CLIP1 (CAP-Gly domain containing linker protein 1)
- FSTL3 (follistatin like 3)
- LAGE3 (L antigen family member 3)

Gene set: CPC009 A549 24H-BRD-K70871370-10.0
